Gene set: BRD-K61033289_15-Deoxy-?12,14-prostaglandin J2_A375_6.0_h_10.0_um
Species: Homo sapiens
Database: Harmonizome dataset LINCS L1000 CMAP Signatures of Differentially Expressed Genes for Small Molecules
Set type: small molecule perturbation
Association: gene-small molecule associations by differential expression of gene following small molecule perturbation
Measurement: gene expression by L1000 assay

Increased expression (12):
1060P11.3, ASNS, DNAJB1, GADD45A, HMOX1, HSPA1A, HSPA4L, HSPA6, JUN, PIR, SLC7A11, TXNRD1

Decreased expression (15):
- ADD3 (adducin 3)
- AURKA (aurora kinase A)
- CCND1 (cyclin D1)
- CCNF (cyclin F)
- CEMIP2 (cell migration inducing hyaluronidase 2)
- FST (follistatin)
- MAGEA12 (MAGE family member A12)
- MAGEA6 (MAGE family member A6)
- MOK (MOK protein kinase)
- NRN1 (neuritin 1)
- PRSS23 (serine protease 23)
- RNF128 (ring finger protein 128)
- SLC1A1 (solute carrier family 1 member 1)
- SMAD3 (SMAD family member 3)
- TNC (tenascin C)
